CPC003 PC3 24H-amitriptyline hydrochloride-10.0
Homo sapiens, Enrichr library LINCS L1000 Chem Pert

Set type: genes differentially expressed after treatment with a drug or compound
Resource: https://clue.io/

Up-regulated or higher (12):
- ABCC6 (ATP binding cassette subfamily C member 6)
- ABCC8 (ATP binding cassette subfamily C member 8)
- ALDH3A2 (aldehyde dehydrogenase 3 family member A2)
- ARHGAP28 (Rho GTPase activating protein 28)
- ATG13 (autophagy related 13)
- ATP2C1 (ATPase secretory pathway Ca2+ transporting 1)
- DSG2 (desmoglein 2)
- FGA (fibrinogen alpha chain)
- GM2A (ganglioside GM2 activator)
- ITGB4 (integrin subunit beta 4)
- MTF2 (metal response element binding transcription factor 2)
- PLEKHH3 (pleckstrin homology, MyTH4 and FERM domain containing H3)

Down-regulated or lower (11):
- ITCH (itchy E3 ubiquitin protein ligase)
- AFF1 (ALF transcription elongation factor 1)
- ARFIP2 (ARF interacting protein 2)
- ZKSCAN4 (zinc finger with KRAB and SCAN domains 4)
- IGFALS (insulin like growth factor binding protein acid labile subunit)
- PMP22 (peripheral myelin protein 22)
- LHCGR (luteinizing hormone/choriogonadotropin receptor)
- CEP97 (centrosomal protein 97)
- ABCA5 (ATP binding cassette subfamily A member 5)
- MYO10 (myosin X)
- IGF2R (insulin like growth factor 2 receptor)
